# CPC004 VCAP 24H-oxfendazole-10.0

Organism: Homo sapiens
Source: Enrichr library LINCS L1000 Chem Pert
Set type: genes differentially expressed after treatment with a drug or compound
Resource: https://clue.io/

Up-regulated or higher (60):
- ABCF2 (ATP binding cassette subfamily F member 2)
- ACOT13 (acyl-CoA thioesterase 13)
- ANKRD2 (ankyrin repeat domain 2)
- ANO1 (anoctamin 1)
- ANO2 (anoctamin 2)
- AOX1 (aldehyde oxidase 1)
- AP3D1 (adaptor related protein complex 3 subunit delta 1)
- AP4S1 (adaptor related protein complex 4 subunit sigma 1)
- APAF1 (apoptotic peptidase activating factor 1)
- ARHGAP25 (Rho GTPase activating protein 25)
- ARHGDIB (Rho GDP dissociation inhibitor beta)
- ARHGEF10 (Rho guanine nucleotide exchange factor 10)
- ARHGEF40 (Rho guanine nucleotide exchange factor 40)
- ASB1 (ankyrin repeat and SOCS box containing 1)
- ATM (ATM serine/threonine kinase)
- ATP5MJ (ATP synthase membrane subunit j)
- ATP6AP2 (ATPase H+ transporting accessory protein 2)
- BOP1 (BOP1 ribosomal biogenesis factor)
- BTN3A1 (butyrophilin subfamily 3 member A1)
- C2CD2 (C2 calcium dependent domain containing 2)
- CASP10 (caspase 10)
- CAT (catalase)
- CD84 (CD84 molecule)
- CDH18 (cadherin 18)
- CDKL5 (cyclin dependent kinase like 5)
- CENPA (centromere protein A)
- CHIC2 (cysteine rich hydrophobic domain 2)
- CIB2 (calcium and integrin binding family member 2)
- CIC (capicua transcriptional repressor)
- CLDN9 (claudin 9)
- COL5A1 (collagen type V alpha 1 chain)
- CYP2D6 (cytochrome P450 family 2 subfamily D member 6 (gene/pseudogene))
- DAXX (death domain associated protein)
- DEGS1 (delta 4-desaturase, sphingolipid 1)
- EGFR (epidermal growth factor receptor)
- ELMO1 (engulfment and cell motility 1)
- FERMT2 (FERM domain containing kindlin 2)
- FGF18 (fibroblast growth factor 18)
- FRAT1 (FRAT regulator of Wnt signaling pathway 1)
- FUBP1 (far upstream element binding protein 1)
- GMIP (GEM interacting protein)
- GPATCH3 (G-patch domain containing 3)
- GPR25 (G protein-coupled receptor 25)
- GRK3 (G protein-coupled receptor kinase 3)
- GUCA2B (guanylate cyclase activator 2B)
- H2AC8 (H2A clustered histone 8)
- HNRNPH2 (heterogeneous nuclear ribonucleoprotein H2)
- HROB (homologous recombination factor with OB-fold)
- ITGB5 (integrin subunit beta 5)
- LAGE3 (L antigen family member 3)
- LYRM1 (LYR motif containing 1)
- OXCT1 (3-oxoacid CoA-transferase 1)
- PRUNE1 (prune exopolyphosphatase 1)
- RPN1 (ribophorin I)
- STAT5B (signal transducer and activator of transcription 5B)
- TFDP1 (transcription factor Dp-1)
- WASF3 (WASP family member 3)
- WDR26 (WD repeat domain 26)
- ZC2HC1C (zinc finger C2HC-type containing 1C)
- ZNF586 (zinc finger protein 586)

Down-regulated or lower (17):
AKAP9 ATP6V1E1 BDH2 BMAL1 CORO1A EHD2 IL16 KAT2B KRT10 P2RY14 P2RY2 PIP4K2C POU4F2 SHTN1 SMNDC1 TAF6 TMEM106C
